Organism: Homo sapiens
Source: ChEA3 benchmark signatures
Content: genes that go up after a single transcription factor is knocked out, knocked down or overexpressed (GEO study)

Genes (128):
- ACTR2 (actin related protein 2)
- ADNP (activity dependent neuroprotector homeobox)
- AFF4 (ALF transcription elongation factor 4)
- ANP32E (acidic nuclear phosphoprotein 32 family member E)
- ANTXR2 (ANTXR cell adhesion molecule 2)
- ARL6IP1 (ARL6 interacting reticulophagy regulator 1)
- ASPM (assembly factor for spindle microtubules)
- ATP1A1 (ATPase Na+/K+ transporting subunit alpha 1)
- ATP5F1A (ATP synthase F1 subunit alpha)
- BCLAF1 (BCL2 associated transcription factor 1)
- BPTF (bromodomain PHD finger transcription factor)
- BTN3A3 (butyrophilin subfamily 3 member A3)
- CALM2 (calmodulin 2)
- CBX1 (chromobox 1)
- CD24 (CD24 molecule)
- CDC27 (cell division cycle 27)
- CENPE (centromere protein E)
- CENPF (centromere protein F)
- CEP44 (centrosomal protein 44)
- CKAP5 (cytoskeleton associated protein 5)
- CLIC4 (CLIC family member 4)
- CLTC (clathrin heavy chain)
- CSDE1 (cold shock domain containing E1)
- DDX1 (DEAD-box helicase 1)
- DDX3X (DEAD-box helicase 3 X-linked)
- DDX5 (DEAD-box helicase 5)
- DNAJA1 (DnaJ heat shock protein family (Hsp40) member A1)
- ECT2 (epithelial cell transforming 2)
- EEF1A1 (eukaryotic translation elongation factor 1 alpha 1)
- EIF1 (eukaryotic translation initiation factor 1)
- EIF3E (eukaryotic translation initiation factor 3 subunit E)
- ELAVL4 (ELAV like RNA binding protein 4)
- EPRS1 (glutamyl-prolyl-tRNA synthetase 1)
- HIF1A (hypoxia inducible factor 1 subunit alpha)
- HMGB2 (high mobility group box 2)
- HMGN2 (high mobility group nucleosomal binding domain 2)
- HNRNPA1 (heterogeneous nuclear ribonucleoprotein A1)
- HNRNPA2B1 (heterogeneous nuclear ribonucleoprotein A2/B1)
- HNRNPR (heterogeneous nuclear ribonucleoprotein R)
- HSP90AA1 (heat shock protein 90 alpha family class A member 1)
- HSPA9 (heat shock protein family A (Hsp70) member 9)
- ILF2 (interleukin enhancer binding factor 2)
- KIF14 (kinesin family member 14)
- KIF21A (kinesin family member 21A)
- KIF5B (kinesin family member 5B)
- KPNA2 (karyopherin subunit alpha 2)
- KPNB1 (karyopherin subunit beta 1)
- LDHB (lactate dehydrogenase B)
- LIFR (LIF receptor subunit alpha)
- LUC7L3 (LUC7 like 3 pre-mRNA splicing factor)
- MAP1B (microtubule associated protein 1B)
- MATR3 (matrin 3)
- MED13 (mediator complex subunit 13)
- MKI67 (marker of proliferation Ki-67)
- MORF4L1 (mortality factor 4 like 1)
- MT-CO1 (mitochondrially encoded cytochrome c oxidase I)
- MT-CYB (mitochondrially encoded cytochrome b)
- MT-ND1 (mitochondrially encoded NADH dehydrogenase 1)
- MT-ND2 (mitochondrially encoded NADH dehydrogenase 2)
- MTRNR2L12 (MT-RNR2 like 12 (pseudogene))
- NACA (nascent polypeptide associated complex subunit alpha)
- NCKAP1 (NCK associated protein 1)
- NUCKS1 (nuclear casein kinase and cyclin dependent kinase substrate 1)
- PANK3 (pantothenate kinase 3)
- PIK3R3 (phosphoinositide-3-kinase regulatory subunit 3)
- PKIB (cAMP-dependent protein kinase inhibitor beta)
- PRDX1 (peroxiredoxin 1)
- PRKDC (protein kinase, DNA-activated, catalytic subunit)
- PRRC2C (proline rich coiled-coil 2C)
- PTAR1 (protein prenyltransferase alpha subunit repeat containing 1)
- RAD21 (RAD21 cohesin complex component)
- RAN (RAN, member RAS oncogene family)
- RANBP2 (RAN binding protein 2)
- RBM3 (RNA binding motif protein 3)
- RPL11 (ribosomal protein L11)
- RPL22 (ribosomal protein L22)
- RPL23 (ribosomal protein L23)
- RPL23A (ribosomal protein L23a)
- RPL26 (ribosomal protein L26)
- RPL27 (ribosomal protein L27)
- RPL30 (ribosomal protein L30)
- RPL31 (ribosomal protein L31)
- RPL35A (ribosomal protein L35a)
- RPL36AL (ribosomal protein L36a like)
- RPL39 (ribosomal protein L39)
- RPL4 (ribosomal protein L4)
- RPL41 (ribosomal protein L41)
- RPL5 (ribosomal protein L5)
- RPL6 (ribosomal protein L6)
- RPL7 (ribosomal protein L7)
- RPL9 (ribosomal protein L9)
- RPL9P8 (ribosomal protein L9 pseudogene 8)
- RPS11 (ribosomal protein S11)
- RPS15A (ribosomal protein S15a)
- RPS17 (ribosomal protein S17)
- RPS18 (ribosomal protein S18)
- RPS20 (ribosomal protein S20)
- RPS23 (ribosomal protein S23)
- RPS24 (ribosomal protein S24)
- RPS27 (ribosomal protein S27)
- RPS3A (ribosomal protein S3A)
- RPS4X (ribosomal protein S4 X-linked)
- RPS6 (ribosomal protein S6)
- RSL24D1 (ribosomal L24 domain containing 1)
- SATB1 (SATB homeobox 1)
- SF3B1 (splicing factor 3b subunit 1)
- SMC3 (structural maintenance of chromosomes 3)
- SMC4 (structural maintenance of chromosomes 4)
- SRP72 (signal recognition particle 72)
- SRP9 (signal recognition particle 9)
- SRSF3 (serine and arginine rich splicing factor 3)
- STMN1 (stathmin 1)
- SUMO2 (small ubiquitin like modifier 2)
- TCF7L2 (transcription factor 7 like 2)
- TNPO1 (transportin 1)
- TOP2A (DNA topoisomerase II alpha)
- TPM3 (tropomyosin 3)
- TPR (translocated promoter region, nuclear basket protein)
- TRIP12 (thyroid hormone receptor interactor 12)
- TUBA1A (tubulin alpha 1a)
- UBC (ubiquitin C)
- UHMK1 (U2AF homology motif kinase 1)
- WDR26 (WD repeat domain 26)
- XRCC5 (X-ray repair cross complementing 5)
- XRCC6 (X-ray repair cross complementing 6)
- YWHAE (tyrosine 3-monooxygenase/tryptophan 5-monooxygenase activation protein epsilon)
- YWHAZ (tyrosine 3-monooxygenase/tryptophan 5-monooxygenase activation protein zeta)
- ZNF664 (zinc finger protein 664)

Experiment: MYCN SHRNA IMR575 HUMAN GSE80397 12HR RNASEQ UP
